# 2-METHYLANILINE

Organism: Homo sapiens
Source: Enrichr library LINCS L1000 Chem Pert Consensus Sigs
Set type: genes differentially expressed after treatment with a drug or compound
Resource: https://maayanlab.cloud/sigcom-lincs/#/Download

Up-regulated or higher (244):
ZNF394, CLU, EIF1AX, UBA1, ZSCAN18, CASP2, CTSZ, ACTR2, TRAPPC3, PLBD1, DOCK10, EIF2S3, FBLN1, KRT13, ZNF468, IARS2, STK39, ITGAE, FGL2, ZNF419, IL18, PRMT1, TRA2A, COL1A2, XPO7,
C1RL, RAD23B, HMGB1, PCOLCE2, CARMIL1, KRT5, KRT19, EIF5A, C1S, ALDH2, PJA1, LRRC15, HLA-DPA1, MET, PGGHG, SAE1, LY6D, TNFAIP2, PUDP, CXCL5, SLA, SERPING1, SOD2, ID4, ASNS,
CLEC7A, MED21, F13A1, PDGFRL, GPD1L, MAN1C1, RARRES2, ME1, SC5D, TRIM16, CRCT1, PKP3, ALDH1A1, FGFR3, ZNF134, PRUNE2, MSMB, NMU, ADAMTS1, ORAI2, PRPS1, SLC4A4, TUFT1, CFH, PPL,
GABARAPL1, PDZD2, KIAA0232, PRPF19, GSTP1, MEIS2, CHAC1, ELN, CD14, TAGLN, TNS1, S100A10, CTPS1, LCN2, RIMS3, PRKAR2B, IL7R, CSGALNACT1, ZNF586, INAVA, CKB, LPAR6, TAX1BP3, STT3A, ARG2,
PPM1H, TLE4, CFD, AMD1, SULF1, ANKRD10, RBPMS, CXCL9, TSC22D3, COL9A3, YWHAH, PKM, FADS2, MAFB, CTNNB1, ZNF331, NELL2, GPI, JAK1, HNRNPL, KDM6A, KLK10, IGLL1, OGT, KIF5C,
ZNF304, ZNF551, HMGCS1, EHF, FYB1, KLK11, GLUL, NLRP2, GALNT14, ALDH3A1, CD9, ZNF532, NKX3-1, CRISPLD2, XRCC6, TRRAP, ZNF544, ARHGDIB, ZNF274, PKP1, KPNB1, PBX3, PPP1R3C, AQP3, PDAP1,
EFNB2, ABCC1, PLAAT3, CYBB, ZNF211, AUTS2, RESF1, ZNF426, CTNND1, HIRA, KRT15, GZMB, NFIC, HMOX1, IGFBP6, SFRP4, ZNF329, ELF3, CD163, MTUS1, PLA2G2A, STC2, JMJD6, MUC1, UQCRFS1,
ANP32E, HSPA9, FOXO3, MALL, RHOBTB3, PRPF8, EPB41L1, PRF1, HOXC6, PFKFB3, CAV1, CES1, DLD, OLR1, GPRC5C, FPGS, AHNAK2, MRPS2, NBPF10, TARP, CS, TAF15, SMC1A, DNAJC7, ST3GAL1,
MXRA7, MXRA5, ALDH1A3, DDX3X, BCAT1, DNM1L, AEBP1, C1R, SPINT2, NBEA, CSTA, CAPN1, KCNK3, FN1, HIP1, S100A2, MEOX2, EPS8L2, NDRG1, PSCA, AKAP12, RCBTB2, BAHCC1, ZNF264, COXFA4L2,
SFN, PGD, ATF4, PLTP, PCDH9, CD38, SLC7A5, GRWD1, STS, SNX7, PSAT1, PHGDH, SIRT3, BGN, DPT, NR1H2, PENK, TPM2, LEF1

Down-regulated or lower (246):
LY96, NDUFB1, ATG3, MX2, IFI16, HEY1, EFNB3, MUC2, TSPAN3, HSD17B2, PPIC, SPINK4, VRK1, MT1G, ATP5IF1, POLR2H, SLC16A6, CLCA1, CPS1, ZNF706, LMNA, PTPN3, TFF3, MT1F, IER5,
OXTR, IFI44L, PSMA6, UCP2, WIPI1, SEC61B, NPY1R, DAD1, TIMM9, C4BPA, RPL36AL, UNC50, IFI27, NDUFB3, CNIH1, DAXX, CUTA, HSPA8, TDO2, MAMLD1, MT1H, TPSAB1, RPS4Y1, GDF15, CCL20,
TXNDC9, HBB, DNAJA3, HSPA2, TM4SF4, INO80B, EIF1AY, CD52, SRGN, POPDC3, FKBP14, CXCL2, MRPL33, IL33, CLIC4, ZMAT3, ITM2C, CLIC5, MPC1, MINPP1, AREG, ZNF721, SPRY2, RGCC, MT1HL1,
IL1B, SPON1, LMO2, DDX3Y, RPS17, DAAM1, CAMK2N1, GCC2, GSTO1, IFIT3, PCLAF, IRF9, IFI44, DMAC2L, ASF1A, GSTM3, SCGB1D2, RPL14, FABP1, CYFIP2, CXCL8, HEY2, PFDN4, CD55, IPO13,
LRRC17, HTRA2, IRS1, RPS27L, GGH, SLC2A10, FGF13, LIF, CLNS1A, SCGB2A1, BPHL, WNT5A, UGT2B17, MX1, CCNG1, CDYL, IFI6, SP110, AKR1C3, HINT1, IFIT1, EFHD1, PID1, NDUFB5, GAMT,
RYR1, ISG15, LGALS3BP, NT5E, COX5B, HMGCS2, RPP30, DST, EGR3, PTH2R, MANF, CXCL14, CDKN3, MYBPC1, CRABP1, UGT2B15, ASCL1, ATP5F1E, CA2, SFTPA2, ATOX1, RPA3, ARMCX2, SNRPG, SLC20A1,
EVI2A, F5, SATB2, BMP2, HMG20B, IL6, SERPINA3, BMP7, TNC, KDM5D, MRPL13, ESR1, EAPP, NPTX2, GPR137B, BCAR3, HNMT, CREM, HTRA1, RPL26L1, PDGFC, MFSD12, SELENOP, MT1E, OAS1,
KRT23, TPD52, COX7A2L, PFDN5, LYPLA1, IFIH1, TEX10, TASOR2, TCEAL9, C4BPB, GMFG, ACSL4, KRT20, HERPUD1, CEMIP, TM4SF1, GYPC, TMEM260, FAP, PLPP2, ALCAM, PLAT, FZD6, SDF2L1, RAP2A,
MARCKS, IMPDH2, POLE2, CDCA4, CLDN3, SERPINA1, HMGA2, RWDD1, PTPRN2, BTBD3, CRBN, HEXB, GEMIN6, ACYP2, BTG3, RGS10, MT2A, CCNB1, MTERF3, PLIN2, RBX1, BEX1, DUSP6, MYBL1, ACSL5,
HCFC1R1, IER3, TMSB15A, DYNLT1, OAS2, SCGB2A2, MRPS16, SAR1B, CGA, VNN2, ATP5F1C, DNAJB9, LAMA3, SP100, MRPL18, ACAT2, RIDA, RPL36, EIF3H, GEM, SNAPC5
